Organism: Homo sapiens
Source: Enrichr library RummaGEO DrugPerturbations 2025
Set type: genes differentially expressed after treatment with a drug or compound
Resource: https://rummageo.com/

Up-regulated or higher (989):
ABCA1, ABCA12, ABCC5, ABCG1, ABCG2, ABHD10, ABHD18, ABLIM1, ABRAXAS1, ABTB2, ACAD11, ACD, ACER3, ACKR3, ACOT13, ACP3, ACTR10, ACTRT3, ACYP2, ADAM22, ADCY1, ADD2, ADD3, ADGRG6, ADGRV1,
AEBP2, AGA, AGBL3, AGO1, AGO4, AHCYL1, AIDA, AJUBA, AKAP6, AKTIP, ALCAM, ALDH5A1, ALPK1, AMIGO2, AMN1, ANKRD13A, ANKRD16, ANKRD46, ANKRD6, ANP32E, ANTXR1, ANXA9, APBA1, APH1B, APOBEC3F,
APPL2, ARB2A, AREG, ARGLU1, ARHGAP10, ARHGAP18, ARHGAP20, ARHGAP29, ARHGAP32, ARHGAP44, ARHGEF2, ARHGEF7, ARL15, ARL6, ARL6IP5, ARPIN-AP3S2, ASAP2, ASPH, ASPNAT, ATG16L2, ATG3, ATIC, ATM, ATP10D, ATP11A,
ATP11C, ATP1B1, ATP2B1, ATP7A, ATP8A1, ATP9A, ATXN7L1, AUTS2, B3GALNT2, BAMBI, BANK1, BARD1, BASP1, BAZ2B, BBS2, BBS9, BCHE, BCL9, BCORL1, BDH2, BEND7, BEST1, BEX2, BID, BIRC3,
BLNK, BLOC1S6, BMERB1, BMF, BMX, BPGM, BROX, BTG2, BTN2A2, BTN3A2, C11orf71, C12orf76, C14orf132, C14orf93, C16orf89, C17orf75, C1QTNF3, C1QTNF6, C1R, C2orf15, C5orf15, C8orf34, C9orf43, CA12, CALCOCO1,
CALD1, CAMK2N1, CAMLG, CAPN5, CAPRIN2, CAPZA2, CASC3, CASP4, CBLN2, CCDC14, CCDC184, CCDC59, CCDC69, CCDC80, CCDC83, CCDC93, CCN3, CCNG2, CCNI, CD177, CD200, CD24, CD83, CDC42SE2, CDH15,
CDH26, CDK8, CDKL5, CDON, CEP170, CERK, CFAP68, CFAP70, CGN, CHMP4C, CILK1, CLASP2, CLCN5, CLSTN2, CLUL1, CNGA1, CNOT2, CNOT8, CNTN2, COBL, COL3A1, COL5A1, COL5A2, COLEC12, COLQ,
COQ5, CPAMD8, CPNE3, CRBN, CREBL2, CREBRF, CREBZF, CRTAC1, CSMD1, CSRNP2, CSRNP3, CTDSPL, CTNNA3, CTNND1, CTTNBP2NL, CYB5R5, CYP2J2, CYP39A1, CYP3A7-CYP3A51P, CYP4V2, CYREN, CYSTM1, DAPK1, DAPK2, DCBLD2,
DCTN4, DCUN1D1, DCUN1D4, DDC, DDIT3, DENND11, DENND1B, DENND2B, DENND5B, DEPTOR, DGKH, DIDO1, DIPK2B, DIS3L, DMGDH, DNAAF3, DNAJB4, DNAJC12, DNAJC18, DNAJC28, DNAJC6, DOCK10, DPY19L1, DPY19L4, DPYSL2,
DPYSL3, DPYSL5, DRAM1, DSEL, DTNA, DTX3, DUSP16, DYRK3, DZIP3, EBF3, ECHDC2, EDRF1, EEF1A1, EEIG2, EFCAB11, EFHC2, EFL1, EFNB3, EGLN3, EHHADH, EIF1B, EIF3F, EIF3H, EIF4A2, EIF4E3,
ELAPOR1, ELF3, ENC1, ENO2, ENOSF1, ENPP4, ENPP5, EPHA3, EPHX4, EPS8, ERAP1, ERBB2, ERLIN2, ERMAP, EXPH5, F2R, F8, FAM110C, FAM111A, FAM149B1, FAM177B, FAM217B, FAM220A, FAM222B, FAM229B,
FAM234B, FAM241A, FAM47E-STBD1, FAXDC2, FBXO9, FDX1, FGF13, FKBP9, FKTN, FMNL3, FN1, FOLH1, FOXN3, FRAS1, FRMD5, FRMPD1, FRMPD2, FRS2, FTO, FUT8, FZD9, GAB3, GABARAPL1, GABBR1, GABRA3,
GALNT10, GALNT14, GALNT3, GARNL3, GASK1B, GCSAM, GDE1, GDPD1, GHITM, GIMAP2, GKAP1, GLCCI1, GLDC, GLI3, GLP1R, GNAI1, GNPTAB, GOLGA6L4, GOLGA6L9, GOLGA8A, GOLGA8B, GOLPH3L, GPATCH2, GPR137B, GPR155,
GPR160, GPR176, GPR63, GPRIN2, GRAMD1C, GRB10, GRIK1, GRIK5, GRK3, GSAP, GSG1L, GSTA1, GTF2E1, GTPBP8, GULP1, H2BC18, HADHB, HDAC1, HECTD2, HFE, HIBADH, HINT3, HOMEZ, HOXA10, HOXC12,
HOXC13, HOXC9, HS6ST2, HSDL2, HSPA1L, HSPA4L, HSPB8, IDS, IFIT2, IFNGR2, IFRD1, IFT46, IFT80, IGIP, IGSF9B, IKZF2, IL17D, IL17RD, IL1RAP, IL1RN, IL36RN, IL4R, IL6ST, INKA2, INSIG2,
INTS8, IPO8, IQCN, IRF1, IRF2BP2, IRF2BPL, IRF6, ISCU, ITGA2, ITGB1BP1, ITPRID2, ITSN1, JAKMIP1, JMJD1C, JMY, KALRN, KANSL1, KCNIP3, KCNS3, KDM5B, KDM6A, KHDC4, KHDRBS3, KIAA1217, KIAA1958,
KIF3C, KLF10, KLF13, KLHL1, KLHL12, KLHL13, KLHL23, KLHL24, KLLN, KMT2C, KRABD2, KRCC1, KRTAP11-1, KSR2, LAMB1, LAMP2, LAPTM4B, LASP1, LCA5, LETMD1, LGALS8, LGI2, LHFPL2, LHX4, LHX9,
LIMA1, LIX1L, LMO4, LNP1, LNX2, LONRF2, LPCAT4, LRBA, LRIG2, LRIG3, LRP11, LRP12, LRP6, LRRC31, LRRC37B, LRRC75A, LRRC8D, LRRN1, LRRTM3, LTA4H, LTN1, LUM, LUZP2, LYN, LYST,
MAB21L3, MACIR, MAGI3, MAN1A1, MANBA, MANEA, MAP2K6, MAP4K3, MAPK1IP1L, MAPKAPK3, MAPRE2, MAPT, MARF1, MAST4, MATN2, MB, MBD5, MBNL2, MBTD1, MCMDC2, MCTP1, MCU, MDM2, MECOM, MED28,
MEF2A, MEGF10, METTL15, METTL4, METTL8, MEX3A, MEX3B, MEX3C, MGAT4A, MIA3, MICU1, MMP16, MMP24, MMUT, MOB3C, MORC3, MPG, MRAS, MREG, MRPS27, MSRB3, MTERF2, MTSS1, MTURN, MXI1,
MYB, MYCBP2, MYEF2, MYH10, MYLK, MYNN, MYO7A, MYOZ1, MYRIP, N4BP3, NAALAD2, NAALADL2, NAIP, NAP1L1, NAP1L2, NAPEPLD, NATD1, NAV1, NBPF1, NBPF10, NBR1, NCAM2, NCOA2, NCOA7, NDUFAF4,
NDUFB4, NEB, NEK1, NEMF, NETO1, NFAT5, NFKB1, NFKBIZ, NICN1, NINL, NIPAL1, NIPAL2, NIPAL3, NIPSNAP3A, NIPSNAP3B, NLGN1, NMRK1, NOVA1, NPTN, NQO1, NR1D2, NR3C1, NRAS, NREP, NRG3,
NSG1, NTS, NUP54, NUP93, NWD1, OCLN, OGA, OGFRL1, OGT, OPRK1, OPTN, OR13C2, OR51E1, OSR2, OTUB2, OTUD3, P2RX7, PABPC5, PACRG, PAN3, PAQR3, PARD3B, PARP8, PATZ1, PAX1,
PBX1, PCBD2, PCDH11X, PCDH11Y, PCDHB11, PCED1B, PCMTD1, PDCD2, PDE4D, PDGFRL, PDSS2, PEDS1, PEG3, PER3, PFKM, PGAP1, PGM2L1, PGPEP1, PHC1, PHF12, PHF21A, PHF3, PHOSPHO2, PHYH, PIGX,
PIK3C2B, PIK3CB, PIK3IP1, PIK3R1, PIK3R3, PKIB, PKMYT1, PKN1, PKN2, PKNOX2, PKP4, PLA2G2A, PLAAT4, PLCB4, PLCXD2, PLEKHA2, PLEKHB1, PLEKHH1, PLGRKT, PLPP6, PM20D1, PMEL, PMP22, PMS2, PNISR,
PNKD, PNRC2, POLR1D, POLR2M, POLR3GL, POU2F1, POU2F3, PPA2, PPP1R3B, PPP2R2A, PPP2R5A, PRAC1, PREPL, PRH2, PRKAA1, PRKAA2, PRKCSH, PRKD1, PRKD2, PRKG2, PRMT9, PROS1, PRPF38B, PRSS23, PTBP2,
PTCD2, PTEN, PTGR3, PTGS1, PTPN13, PTPN14, PTPRB, PTPRK, PTPRR, PURA, PUS10, PYGL, RAB10, RAB27B, RAB30, RAB37, RAB39B, RAB6A, RAB6B, RAB7A, RABL3, RAI14, RALB, RALGPS1, RAP1B,
RAP2B, RASSF3, RB1CC1, RBBP9, RBFOX2, RBL2, RBM7, RBMS2, RBMS3, RCAN3, RCOR3, REEP1, RET, RETREG1, REXO2, RFX3, RGS10, RGS17, RHOV, RIDA, RIMKLA, RIMS1, RIMS4, RMDN1, RMND1,
RNF128, RNF130, RNF144A, RNF144B, RNF19A, RNF217, RNF34, RNF43, RNF6, RNPC3, RORA, RPAP2, RPL17-C18orf32, RPL5, RPS3A, RPS4Y1, RWDD2B, RWDD3, SALL2, SALL4, SAMHD1, SANBR, SAV1, SBF2, SCAI,
SCAMP5, SCCPDH, SCD5, SDC2, SDC4, SELENBP1, SEMA6A, SEMA6D, SEPSECS, SEPTIN3, SEPTIN6, SERAC1, SERINC3, SERPINB5, SERPINI1, SESN1, SESN3, SETMAR, SGCB, SGPL1, SH3BGRL, SH3BGRL2, SH3BP5, SH3PXD2A, SH3RF1,
SHC4, SIAE, SIDT1, SIK2, SIPA1L1, SKAP2, SLC12A2, SLC12A6, SLC16A14, SLC16A2, SLC16A9, SLC18B1, SLC20A2, SLC25A17, SLC2A11, SLC30A10, SLC30A4, SLC35A5, SLC37A3, SLC38A9, SLC40A1, SLC41A2, SLC44A1, SLC60A1, SLC6A11,
SLC7A2, SLC9A7, SLC9D1, SLCO5A1, SLFN5, SLIT3, SLITRK3, SLX4IP, SMAD1, SMAD3, SMARCD3, SMC6, SMIM10L2B, SMYD3, SNRK, SOAT1, SOBP, SORBS1, SORL1, SOWAHB, SOX11, SOX4, SP8, SPATA45, SPATS2,
SPRING1, SPTAN1, SPTLC3, SQOR, SRCIN1, SRGAP2, SSBP2, ST3GAL1, ST3GAL5, ST6GALNAC5, ST8SIA4, STBD1, STK24, STK32A, STK38, STON1, STON2, STOX1, STRBP, STX7, STXBP1, STXBP5L, SUSD4, SUSD6, SVIL,
SVIP, SWAP70, SYBU, SYF2, SYNE2, SYNM, SYT1, SYTL2, TAFA2, TANC1, TAPT1, TARBP1, TARS3, TAX1BP1, TBC1D2B, TBCK, TCFL5, TCTN1, TDRD7, TDRKH, TGFA, TGIF2, TGM3, THG1L, TIMP2,
TLCD4, TLE1, TLE3, TLL1, TM7SF3, TMEM116, TMEM117, TMEM123, TMEM131L, TMEM135, TMEM140, TMEM144, TMEM170A, TMEM181, TMEM184C, TMEM229B, TMEM245, TMEM38B, TMEM45B, TMEM59, TMEM68, TMEM98, TMOD2, TMSB4X, TNFRSF10D,
TNFRSF21, TNFSF15, TNIK, TNKS2, TOX3, TP53I3, TP53INP1, TPM4, TRERF1, TRIB1, TRIM25, TRIM38, TRIM45, TRIM6-TRIM34, TRIQK, TRNP1, TRNT1, TRPC1, TRPS1, TSC1, TSHZ3, TSPAN3, TSPAN5, TSPAN8, TTC3,
TTC33, TTC39B, TTC9, TTL, TUFT1, TULP4, TXNIP, UBA3, UBP1, UBQLN2, UFL1, UGP2, UGT2B15, UGT2B17, ULBP1, USP54, VAV3, VGLL4, VHL, VIM, VOPP1, VPS13B, VPS35L, VPS41, VPS54,
VPS8, VSIG10, VTA1, VWA2, WASF3, WDFY3, WDR91, WEE1, WEE2, WLS, WNK3, WNT2B, WWP2, YAP1, YIPF4, YPEL2, ZBBX, ZBTB34, ZBTB38, ZBTB43, ZC3H6, ZDHHC2, ZDHHC3, ZFHX4, ZFP14,
ZFP36L1, ZFTA, ZFYVE9, ZHX3, ZIC2, ZKSCAN8, ZMAT1, ZMAT3, ZMYND12, ZNF10, ZNF117, ZNF211, ZNF212, ZNF251, ZNF260, ZNF277, ZNF302, ZNF365, ZNF391, ZNF395, ZNF483, ZNF493, ZNF512, ZNF514, ZNF585B,
ZNF605, ZNF606, ZNF629, ZNF680, ZNF704, ZNF711, ZNF736, ZNF763, ZNF780B, ZNF827, ZNF84, ZNF883, ZSCAN30, ZYG11A

Down-regulated or lower (1693):
AADAT, ABAT, ABCB6, ABCC1, ABCC4, ABCF1, ABHD12, ABHD2, ABHD3, ACAA1, ACACA, ACAD8, ACADM, ACLY, ACOT9, ACOX1, ACOX3, ACSL1, ACSL3, ACSM1, ACSM3, ACTN1, ACTR1A, ACTR3, ADAM9,
ADAMTS1, ADM2, ADPGK, ADPRM, ADRA2A, AFF3, AFF4, AFG3L2, AGAP4, AGPAT5, AHCTF1, AHNAK, AHSA1, AK2, AK4, AKAP1, AKAP12, AKAP13, AKR7A2, ALDH18A1, ALDH1A3, ALDH4A1, ALDH6A1, ALG2, ALG8,
ALPK2, ALPK3, AMACR, ANKFY1, ANKH, ANKLE2, ANKRD17, ANKRD27, ANKRD37, ANKZF1, ANLN, ANXA4, ANXA5, AP1B1, AP1G1, AP2S1, AP3M1, AP3S2, APEX2, APIP, APLN, APLP2, APP, APPBP2, ARCN1,
ARF4, ARF6, ARFGAP3, ARFGEF3, ARFIP1, ARFIP2, ARHGAP1, ARHGAP11A, ARHGAP26, ARHGAP28, ARHGEF26, ARID5B, ARIH2, ARL8B, ARMC12, ARPC2, ARPC4-TTLL3, ARPC5L, ARSG, ASAH1, ASF1B, ASRGL1, ATAD2, ATE1, ATG101,
ATMIN, ATP10A, ATP1A4, ATP2A2, ATP2C1, ATP6V0A2, ATP6V0B, ATP6V1D, ATP6V1G1, ATXN10, AURKA, AURKB, AZGP1, B2M, B3GNT2, B4GALT1, BAG5, BBS4, BBX, BCAP29, BCCIP, BET1, BET1L, BHLHA15, BHLHE40,
BICD2, BIRC5, BKGD, BLM, BLOC1S3, BLTP2, BMPR1A, BMPR1B, BMPR2, BMS1, BNIP3, BRCA1, BRCA2, BRD2, BRI3BP, BRIP1, BTAF1, BTG1, BUB1, BUB1B, C1orf116, C1orf122, C1orf21, C2orf76, C9orf152,
C9orf72, CABS1, CACNG4, CADPS2, CALU, CAMK1, CAMKK2, CAMSAP1, CAMSAP2, CANT1, CANX, CAP1, CAPN2, CAPZB, CARMIL1, CBLL1, CBY1, CCDC138, CCDC141, CCDC149, CCDC15, CCDC160, CCDC18, CCDC6, CCNA2,
CCNB1, CCNB2, CCND3, CCT5, CD164, CD47, CD9, CD99, CDC20, CDC25A, CDC25C, CDC42BPA, CDC42EP3, CDC42SE1, CDC45, CDC6, CDC7, CDCA2, CDCA3, CDCA5, CDCA7, CDCA8, CDCP1, CDK1, CDK2,
CDK2AP1, CDK6, CDKN2C, CDKN3, CDR2, CDV3, CDYL2, CENPA, CENPF, CENPI, CENPK, CENPN, CENPO, CENPU, CENPW, CEP104, CEP152, CEP55, CEP89, CERS6, CERT1, CFAP20, CFAP221, CFAP298, CHAF1A,
CHCHD3, CHCHD4, CHD1L, CHD7, CHEK1, CHKA, CHORDC1, CHPT1, CHRNA2, CHSY1, CIP2A, CKAP2, CKAP2L, CKAP4, CKMT1B, CKS1B, CLDN12, CLDN8, CLEC7A, CLINT1, CLN6, CLSPN, CLTC, CMAS, CMC2,
CNDP2, CNKSR2, CNOT9, CNTNAP2, CNTNAP3, COA4, COASY, COG3, COG5, COL4A5, COPB1, COPB2, COPG1, COPRS, COPS3, COPZ1, COQ10B, COQ8A, CORO2A, COTL1, COX17, COX18, CPEB3, CPSF7, CPT1A,
CRAMP1, CREB3L2, CREB3L4, CRISPLD2, CRLS1, CRNKL1, CROT, CRYBG1, CS, CSE1L, CSF3, CSGALNACT1, CSGALNACT2, CSK, CSNK1A1, CSNK1G3, CSPG5, CSPP1, CSTF2T, CTNNA1, CTNNA2, CTPS1, CTSO, CTTN, CUTC,
CUX2, CXCR4, CYB561, CYB5A, CYB5D1, CYP2U1, CYP51A1, CYRIB, CYTH1, DBF4, DBI, DCAF1, DCAF6, DCLRE1B, DCTN5, DDB1, DDIAS, DDX24, DDX56, DDX59, DEFB132, DEGS1, DEK, DENND1A, DEPDC1,
DEPDC1B, DERL1, DERL2, DESI2, DHCR24, DHCR7, DHDDS, DHFR, DHODH, DHRS2, DHTKD1, DHX15, DHX9, DIAPH1, DIAPH3, DIPK2A, DLGAP5, DLX1, DMAP1, DNA2, DNAH5, DNAJB14, DNAJB9, DNAJC10, DNAJC25,
DNAJC3, DNAJC5, DNASE2B, DNM1L, DNM2, DNPEP, DOCK11, DOCK5, DOCK7, DPEP2, DPP4, DSC3, DSG2, DTL, DUS4L-BCAP29, DUSP3, DYNC1LI1, DYNLL2, E2F1, E2F2, E2F7, E2F8, EBNA1BP2, ECI2, ECPAS,
ECT2, EDC3, EDEM1, EDEM3, EEF2K, EFCAB12, EFNA5, EFNB2, EGFR, EHBP1, EHF, EIF2AK4, EIF2B1, EIF2B3, EIF2S1, EIF3B, EIF3I, EIF4A1, EIF4A3, EIF4G1, EIF5B, ELAPOR2, ELF2, ELK4, ELL2,
ELMO2, ELOA, ELOVL1, ELOVL5, ELOVL7, ELP5, EML1, EMP1, EMP2, ENAH, ENDOD1, ENO1, ENOPH1, ENTPD7, ENTREP1, EPDR1, EPHA5, EPM2AIP1, EPN2, EPS15, EPS15L1, ERCC6L, ERG28, ERGIC1, ERGIC2,
ERLEC1, ERN1, ERO1A, ERP44, ERRFI1, ERVK3-1, ESCO2, ESRP2, ETF1, ETV1, EWSR1, EXO1, EXOC8, EXOSC3, EXTL2, EZH2, EZR, F2RL1, F5, FADS2, FAM107A, FAM111B, FAM13A, FAM13C, FAM174B,
FAM177A1, FAM53C, FAM91A1, FANCA, FANCC, FANCD2, FANCG, FANCI, FARP2, FARSB, FASN, FASTKD5, FAT1, FBXL3, FBXO38, FBXO42, FBXO5, FBXW11, FBXW2, FDFT1, FDPS, FECH, FEN1, FGD4, FGFR3,
FHDC1, FICD, FKBP11, FKBP5, FMO5, FNBP1L, FNIP2, FOXD4, FOXM1, FRK, FRYL, FSBP, FTSJ3, FXR2, FXYD3, FYRD1, FZD5, G2E3, G3BP2, GABRB3, GADD45G, GALK2, GALNT12, GALNT15, GANAB,
GARS1, GART, GCFC2, GCLM, GCNT1, GDF11, GFM1, GFPT1, GGCT, GINS1, GINS2, GINS3, GINS4, GK5, GLB1L2, GLMP, GLO1, GLRX, GLRX2, GLYATL1, GLYATL2, GMPPA, GMPPB, GMPS, GNA12,
GNAI3, GNAQ, GNB4, GNG5, GNL2, GNMT, GNPNAT1, GNS, GOLGA2, GOLGA3, GOLGA4, GOLGA8B, GOLGB1, GOLPH3, GOLT1A, GOLT1B, GORASP1, GORASP2, GOSR2, GOT2, GPC6, GPD1L, GPR137C, GPR158, GPRC5B,
GPT2, GREB1, GRHL2, GRID1, GRIN3A, GRPEL1, GSPT1, GSR, GTF3A, GTF3C2, GTF3C6, GTPBP4, GTSE1, GUCY1A1, GYS1, H1-0, H2AZ1, H2BC21, HACD2, HACD3, HAPSTR1, HAT1, HAUS8, HDLBP, HEBP2,
HELLS, HERC3, HERC5, HERPUD1, HGD, HID1, HIF1A, HIGD1A, HILPDA, HINT1, HIPK2, HJURP, HLA-DMA, HM13, HMGB2, HMGCR, HMGCS1, HMGXB3, HMMR, HMOX2, HNRNPA3, HNRNPAB, HNRNPF, HOMER1, HOMER2,
HOOK2, HPGD, HPRT1, HPSE2, HRH3, HS3ST1, HSD17B11, HSD17B4, HSP90B1, HSPA13, HSPA5, HSPD1, HSPE1, HSPH1, HUS1, HYOU1, IARS1, ICMT, IDE, IDH1, IDH3A, IDI1, IFT56, IFT57, IGF1,
IGF1R, IGF2R, IL15, IL1R1, ILF2, ILRUN, IMP4, IMPA2, IMPDH1, INAFM2, INCENP, INIP, INPP4B, INSIG1, INTS10, IPO9, IPPK, IQCB1, IQGAP2, IQGAP3, IQUB, IRS2, ISCA1, ITGAV, ITPRIP,
IVD, IVNS1ABP, JADE1, JKAMP, JMJD6, JOSD1, JPH1, JPT2, KBTBD11, KCNH6, KCNMA1, KCNN2, KCTD1, KCTD21, KCTD3, KCTD9, KDELR2, KDELR3, KIAA0232, KIAA1671, KIF11, KIF1C, KIF20A, KIF20B, KIF22,
KIF23, KIF24, KIF2C, KIF4A, KIF5C, KIFC1, KL, KLF15, KLF4, KLF5, KLHDC2, KLHL20, KLHL29, KLHL36, KLK2, KLK4, KLKB1, KMT5A, KNL1, KNSTRN, KNTC1, KPNA1, KPNA2, KPNA3, KPNB1,
KRT18, KRT19, KRT8, LAMA1, LAMC1, LARP4B, LDHA, LDLR, LDLRAD3, LIFR, LIMCH1, LIMS1, LIN52, LIN7B, LMAN1, LMBR1, LMNB1, LONP2, LONRF1, LPAR3, LPIN1, LPXN, LRCH1, LRIG1, LRP8,
LRRC59, LRRC8A, LRRFIP1, LRRFIP2, LSM10, LSM12, LUC7L2, LYPLAL1, MAD2L1, MAF, MAK16, MALT1, MANF, MANSC1, MAOA, MAP2K1, MAP2K4, MAP3K6, MAP7, MAP7D1, MAP9, MAPK6, MAPRE1, MARCHF5, MARCKS,
MARS2, MASTL, MAZ, MBOAT2, MBTPS2, MCCC2, MCEE, MCFD2, MCM10, MCM3, MCM4, MCM5, MCM6, MCM7, MCM8, MCMBP, MCPH1, MCTP2, MDC1, MDGA1, MEAF6, MEAK7, MEGF6, MELK, MEMO1,
MERTK, MESD, METAP1, METAP2, METTL3, METTL9, MFN1, MFN2, MIB1, MICAL1, MICAL2, MICOS10, MICOS10-NBL1, MINDY4, MIPEP, MIS18BP1, MKI67, MKLN1, MLEC, MLPH, MLXIPL, MMAA, MMAB, MMP1, MMS22L,
MNMIP1, MOB4, MOGAT2, MON1B, MON2, MORC4, MORF4L2, MPC2, MPHOSPH10, MPHOSPH9, MPZL1, MPZL2, MRFAP1, MRPL14, MRPL17, MRPL18, MRPL32, MRPL42, MRPS18A, MRPS26, MRTFB, MRTO4, MSH6, MSTO1, MTA2,
MTARC1, MTCH2, MTDH, MTERF4, MTFP1, MTFR2, MTHFD1, MTHFD1L, MTHFD2, MTM1, MTMR12, MTMR2, MTMR9, MTOR, MTR, MTRFR, MUSK, MVK, MX1, MYBL1, MYBL2, MYBPC1, MYCBP, MYCBP2, MYCL,
MYD88, MYDGF, MYL12A, MYO19, MYO1B, MYO1E, MYO5C, MYOF, NAA15, NAAA, NAGA, NAMPT, NANS, NAP1L4, NASP, NCAPD2, NCAPD3, NCAPG, NCAPG2, NCAPH, NCKAP1, NCOA4, NCOR1, NDC80, NDFIP2,
NDRG1, NDUFB10, NDUFV3, NECTIN1, NEDD4L, NEK10, NEMP1, NEO1, NFATC2IP, NFIB, NFKBIA, NGLY1, NIBAN1, NKX3-1, NMD3, NNMT, NNT, NOLC1, NOMO1, NOP14, NOP56, NOP58, NOSTRIN, NOX5, NPR2,
NR2F2, NR4A1, NRDC, NSD2, NSDHL, NSMAF, NSUN2, NT5DC1, NT5DC3, NTAQ1, NTNG2, NUCKS1, NUDT19, NUDT9, NUF2, NUMB, NUP205, NUP35, NUP50, NUP58, NUP85, NUP98, NUSAP1, OAS3, OCRL,
ODF2, OLA1, OR5B12, OR5B2, ORC5, ORC6, ORM1, ORM2, ORMDL2, OSBP, OSBPL2, OSBPL8, OSTC, OTUD6B, OTUD7B, OTULIN, OTULINL, OTX1, OXSR1, P4HB, PA2G4, PACS1, PACSIN1, PACSIN2, PAFAH1B2,
PAGR1, PAK1IP1, PALS1, PANK2, PAPSS1, PAQR4, PARK7, PARM1, PARP1, PARP2, PARPBP, PARVA, PBK, PCDH1, PCLAF, PCMT1, PCNA, PCTP, PCYT1A, PCYT2, PDCD11, PDCL3, PDE12, PDE9A, PDHX,
PDIA3, PDIA4, PDIA5, PDIA6, PDK4, PDLIM5, PDPK1, PDS5B, PDXDC1, PDXP, PDZRN3, PEA15, PELO, PER1, PERP, PEX10, PFDN1, PFKFB2, PGAM4, PGC, PGK1, PGLYRP2, PGM2, PGM3, PHACTR2,
PHACTR4, PHAF1, PHF6, PHF8, PHGDH, PHKA1, PHKG2, PHLDB2, PI15, PIAS1, PICALM, PIGW, PIGY, PIK3AP1, PIKFYVE, PIMREG, PIP4P1, PIP5K1A, PITHD1, PITPNA, PITRM1, PJA2, PKMYT1, PLA1A, PLA2G4E,
PLCXD1, PLEKHB2, PLEKHG2, PLEKHG3, PLIN4, PLK1, PLK4, PLPP1, PLPP5, PLPP6, PMAIP1, PMEPA1, PMM2, PNKD, PNLIP, PNMA1, PNO1, PNPLA8, POC1A, POC5, POLA1, POLA2, POLD3, POLE3, POLK,
POLR1F, POLR3E, POLR3K, PPARA, PPFIBP1, PPFIBP2, PPIB, PPIF, PPM1A, PPM1B, PPM1D, PPM1G, PPP1CB, PPP1R13B, PPP1R15B, PPP1R7, PPP2CB, PPP2R5D, PPP4R1, PPP6R3, PPRC1, PPY, PRAG1, PRC1, PRDX4,
PRDX5, PRIM2, PRKAB2, PRKAR2A, PRKCA, PRKCD, PRKCH, PRKCI, PRMT6, PROSER1, PRP4K, PRPS1L1, PRR11, PRR15L, PRR32, PRRC1, PRRG4, PSD3, PSEN2, PSMA6, PSMB2, PSMC2, PSMD11, PSMD13, PSMD14,
PSMD2, PSMD5, PSMD6, PSMD7, PSMD8, PSME3, PSMG1, PSRC1, PTDSS1, PTGER2, PTGER4, PTGES2, PTGES3, PTGR1, PTPN1, PTPN18, PTPN21, PTPN9, PTPRJ, PTPRM, PTPRN2, PTRH2, PUM3, PVR, PWP1,
PWWP3B, PYDC1, PYM1, PYURF, QPCTL, QRICH1, RAB11FIP1, RAB1A, RAB27A, RAB28, RAB29, RAB33B, RAB35, RAB3B, RAB3D, RAB4A, RAB5IF, RAB6D, RACGAP1, RAD18, RAD51, RAD51AP1, RAD54B, RAD54L, RAI1,
RAMAC, RANBP2, RAPGEF5, RARB, RARS1, RASSF3, RBBP7, RBFA, RBM12, RBM47, RBM8A, RBMXL1, RBPJ, RCBTB1, RCC1, RDH10, RDH14, RECQL, REEP5, REP15, REPS1, REPS2, RER1, REXO5, RFC2,
RFC3, RFC4, RFC5, RFK, RFPL2, RFX6, RGMB, RHNO1, RHOA, RHOBTB2, RHOU, RLN1, RNASE1, RNASE12, RNASE3, RNASEH1, RNASEH2A, RNF103, RNF14, RNF24, RNF4, RNF41, RORA, RPF2, RPL36AL,
RPL7L1, RPN1, RPN2, RPS6KA2, RPS6KA3, RRBP1, RREB1, RRM1, RRM2, RTKN2, RUMY1, RUNDC1, RUSC1, S100A11, SACK1D, SACK1F, SACS, SAPCD2, SAR1A, SAR1B, SARAF, SASH1, SASS6, SC5D, SCAP,
SCD, SCOC, SDCBP, SDK1, SDR9C7, SEC11C, SEC13, SEC14L2, SEC22C, SEC23B, SEC24A, SEC24B, SEC24C, SEC24D, SEC61A1, SEC61B, SEC61G, SEC63, SELENOP, SELENOS, SEMA3C, SEMA4A, SEPTIN2, SERINC5, SERP1,
SERPIND1, SERPINE2, SETBP1, SETD3, SETD7, SF3B2, SFXN2, SGK1, SGK3, SGO1, SGO2, SH3BGRL, SH3D19, SH3PXD2B, SHCBP1, SHLD2, SHROOM2, SHROOM3, SIAH2, SIM2, SIN3A, SKA1, SKA3, SLAIN2, SLBP,
SLC15A2, SLC16A6, SLC19A1, SLC1A5, SLC22A23, SLC22A5, SLC25A13, SLC25A15, SLC25A16, SLC25A20, SLC25A21, SLC25A30, SLC25A33, SLC25A37, SLC25A4, SLC25A44, SLC25A5, SLC26A2, SLC26A3, SLC29A2, SLC2A1, SLC2A12, SLC2A3, SLC30A7, SLC31A1,
SLC33A1, SLC35A2, SLC35B1, SLC35F2, SLC35F5, SLC36A4, SLC37A4, SLC38A1, SLC38A2, SLC38A3, SLC38A4, SLC39A1, SLC39A10, SLC39A6, SLC39A7, SLC41A1, SLC43A1, SLC45A3, SLC4A4, SLC4A7, SLC61A1, SLC71A1, SLC71A2, SLC7A1, SLC7A8,
SLC9A2, SLCO2A1, SLF1, SLITRK6, SLX1A, SMAP1, SMARCC1, SMARCD2, SMC1A, SMC4, SMCO4, SMG8, SMIM13, SMIM41, SMPD2, SMPD4, SMURF1, SMURF2, SNAI2, SNAPC1, SND1, SNRNP40, SNRNP70, SNRPA1, SNTB2,
SNU13, SNUPN, SNX13, SNX25, SOAT1, SOAT2, SOCS2, SORD, SP3, SP9, SPAG5, SPATA13, SPATS2L, SPC24, SPC25, SPCS3, SPDEF, SPDL1, SPECC1L, SPG21, SPMAP1, SPOCK1, SPPL2A, SPRYD7, SQLE,
SRD5A1, SREBF2, SRP19, SRP68, SRPK1, SRPRA, SRPRB, SRRM1, SRSF2, SRSF4, SRXN1, SSR1, SSR2, SSR3, SSRP1, SSU72, SSX2IP, ST6GALNAC1, STAMBP, STARD3NL, STARD8, STAT3, STEAP1, STEAP4, STIL,
STIP1, STK17B, STK39, STK40, STS, STT3A, STYK1, STYX, SUOX, SURF4, SWI5, SWT1, SYNCRIP, SYNJ1, SYVN1, TAC4, TACC1, TACC3, TAF15, TAF5L, TAOK3, TARS1, TBATA, TBC1D1, TBC1D15,
TBC1D20, TBC1D30, TBC1D4, TBC1D8, TBCE, TBK1, TBL1X, TBX15, TCAF1, TCAF2, TCF19, TCP1, TCTN2, TDG, TEAD3, TENT4A, TES, TESK1, TEX2, TEX261, TFRC, TG, TGM2, THBS1, THRAP3,
THRB, THSD7A, THUMPD1, THYN1, TICRR, TIGD2, TIGD6, TIMELESS, TIMM10B, TIMM17A, TIMM23, TIMMDC1, TIPARP, TJP1, TK1, TLNRD1, TM2D2, TM4SF1, TM4SF18, TMCC1, TMCC3, TMED10, TMED2, TMED3, TMED5,
TMED7, TMED9, TMEFF2, TMEM100, TMEM107, TMEM109, TMEM120A, TMEM120B, TMEM121B, TMEM14C, TMEM164, TMEM192, TMEM214, TMEM268, TMEM33, TMEM39A, TMEM41B, TMEM50A, TMEM79, TMEM87B, TMEM97, TMPO, TMPPE, TMPRSS2, TMPRSS4,
TMTC2, TNFAIP3, TNFAIP8, TNFRSF10A, TNFRSF10B, TNFRSF19, TNFRSF1A, TNFSF4, TNS3, TOP2A, TOP3A, TOPBP1, TOR3A, TOX4, TP53INP2, TP53RK, TPD52, TPM1, TPX2, TRA2B, TRAFD1, TRAM1, TRAM2, TRAPPC3, TRIM24,
TRIM26, TRIM27, TRIM3, TRIM33, TRIM35, TRIM36, TRIM37, TRIM49D2, TRIM52, TRIO, TRIP10, TRIP13, TRIT1, TROAP, TRPM8, TSC22D1, TSPAN13, TSPYL1, TSPYL2, TSPYL4, TSR1, TTC12, TTC8, TTK, TTR,
TUBA1B, TUBA1C, TUBA3C, TUBA3D, TUBA3E, TUBB, TUBB4B, TUBG1, TUT7, TXNDC11, TXNDC12, TXNDC16, TXNDC17, TXNDC5, TYMS, UAP1, UBA2, UBA6, UBE2C, UBE2E1, UBE2E2, UBE2G1, UBE2J1, UBE2L3, UBE2N,
UBE2R2, UBE2T, UBE3C, UBFD1, UBIAD1, UBQLN1, UBR7, UBXN8, UCHL3, UCHL5, UCK2, UGDH, UGT2B11, UGT2B28, UHRF1, UMPS, UNC119B, UNG, URB2, USO1, USP13, USP14, USP18, USP32, USP33,
USP38, USP7, UTP15, VAPA, VCL, VCP, VDAC1, VEGFA, VIRMA, VLDLR, VMA12, VMP1, VPS26B, VPS4A, WARS1, WASF2, WDFY2, WDHD1, WDR1, WDR37, WDR41, WDR55, WDR62, WDR76, WDR77,
WDR82, WHAMM, WIPI1, WNT7B, WSB2, WWC1, WWTR1, XBP1, XPNPEP1, XPO6, XRCC5, XRCC6, YARS1, YARS2, YES1, YIPF1, YOD1, YRDC, YTHDF1, YWHAG, YWHAQ, YWHAZ, ZBTB1, ZBTB10, ZBTB16,
ZBTB2, ZBTB24, ZC3H15, ZC3HAV1, ZCCHC17, ZCCHC2, ZCCHC9, ZDHHC20, ZDHHC23, ZDHHC9, ZFAND3, ZFHX3, ZFP91, ZFX, ZFYVE16, ZG16B, ZHX1, ZNF18, ZNF275, ZNF350, ZNF367, ZNF385B, ZNF518B, ZNF552, ZNF587B,
ZNF589, ZNF613, ZNF614, ZNF615, ZNF622, ZNF652, ZNF706, ZNF714, ZNF761, ZNF778, ZNF841, ZNF850, ZNF93, ZNG1A, ZSWIM6, ZW10, ZWILCH, ZWINT

Set: GSE220097 4 V 1 ENZALUTAMIDE HUMAN
Study: GSE220097
